Organism: Mus musculus
Source: Enrichr library Gene Perturbations from GEO
Set type: genes differentially expressed after knockdown, knockout, mutation or overexpression of the named gene
Resource: http://www.ncbi.nlm.nih.gov/geo/

Up-regulated or higher (7):
Cpeb2, Ppm1k, Rnu6, Tmie, Mtss1, Etfbkmt, Traf1

Down-regulated or lower (593):
Nfkbiz Tgif1 Aftph Smad1 Scx Vps18 Lbr Arl4c Klhl21 Klf2 Ddx27 Acta1 Klf5 Tent4a Foxg1 Tob1 Dab2ip Lamc2 Proser1 Smad6 Fem1b Mcl1 Mak16 Fjx1 Rae1
Taf5l Ccn1 Msx1 Egr2 Tatdn2 Sdad1 Kti12 Mfsd2a Fam110a Plekhf2 Cmtr2 Zfp644 Gfpt2 Tob2 Zbtb7a Siah1a Ngdn Kctd5 Nop2 Zfp27 Slc35e4 Zfp12 Btg1 Zfp281 Fzd7
Ppm1d Metap1 Nmu Ddit3 Mios Klf4 Med7 Gucd1 Maff Fam53c Zbtb7c Cxcr4 Rasl11a Stard4 Zbtb17 Utp4 Riok1 LTO1 Chac1 Zfp451 Rasl11b Pvr Il6ra Noct Snora65
Ppp4r3a Bcor Alkbh4 Ngf Itpkc Msx2 Cited2 Zfp282 Ptx3 Slc35c1 Smarcad1 Sirt1 Pdp2 Rab40c Mrm3 Irf1 Hmga1 Fhl2 Zfp623 Gata2 Micall2 Tmem185b Xbp1 Msmo1 Sertad4
Bag3 Eif4enif1 Mob3a P2ry1 Ccno Nup62 Nob1 Acat2 Bmp4 Gdf15 Bcl2l11 Gse1 Dlx1 Pik3cb Dok4 Chst8 Morc2a Lss Arhgap22 Zswim4 Fdps Zfp46 Zfp747 Cdca7 Larp6
Stk40 Mapk6 Pde12 Plekhg2 Zfp143 Slc66a2 Zfp24 Diras2 Bet1l Plk3 Ccn2 Eid2 Topors Pithd1 Rpp25l Fam222b Ppp1r3c Mdm2 Ccn4 Coq10b Hexim1 Zfp770 Rgs17 Pdgfb Syvn1
Brpf1 Jun Dusp7 Bcar1 Map2k4 Med26 Lmtk2 Mlycd Sema4b Ddit4l Tcf7l1 Fbxo33 Clcf1 Nelfa Snip1 AI837181 Limk2 Exosc6 Zdhhc13 Gbx2 Snx16 Casc3 Klf9 Trmt61a Ier3
Tnrc6a Cdca4 Egr1 Bag5 Sox9 Zfp213 Id3 Kmt5b Rflna Slx9 Pcyt2 Irx3 Sphk1 Zfp87 Fastkd5 Eva1a Stk17b Socs5 Atf4 Zfp763 Wdr74 Gmppb Elovl6 Zfp64 Amotl2
Ahdc1 Kat14 Foxc1 Slc25a25 Mkrn3 Map2k3 Mvd Aacs Riox1 Loricrin Srxn1 Vangl1 Pus3 Med8 Dusp16 Etaa1 Gemin4 Smug1 Nr2c2ap Prdm4 Irak2 Zfp639 Phlda3 Dmrta2 Gar1
Med18 Thap7 Cstf1 Zfp597 Dusp4 Gtf2h1 Rab3ip Dok1 Lmna Rfxap Trmt10c Syt4 Atg16l1 Sertad1 Rnf113a2 Junb Grwd1 Sox7 Id1 Zc3h10 Usp2 Zbtb21 Exo5 Zfp105 Map3k1
Ankrd54 Zfp637 Mad2l1bp Psmg3 Rgs16 Pik3r1 Csrnp2 Hspb1 Hgh1 Bhlhe40 Flrt3 Hmox1 Pygo2 Ets2 Plagl2 Phospho2 Zfp39 Plcd3 Smtn Sox8 Ldlr Nhlrc1 Gadd45a Vgf Nifk
Runx1 Rnf19a Kbtbd2 Tefm Kcnc4 Ccdc174 Cxcl10 Usp47 Pdlim7 Snx11 Plk2 Enc1 Pdcd2 Traf6 Mrm1 Dennd3 Stac Fbxl14 Nupr1 Fezf2 Srfbp1 Sde2 Hs6st1 Rrp15 Zbtb2
Fhip2a Zkscan6 Gldn Kcnf1 Obi1 Slc66a1 Zfp41 Foxo1 Ppcs Faap100 Ets1 Pmvk Ippk Fam181b Areg Ptpn12 Mat2a Insig1 Brd2 Fiz1 Zfp212 Fbxo30 Nfil3 Phc2 Mars2
Garre1 Cdk5r1 Nav1 Tbk1 Lif Mnmip1 Ddit4 Creb3l2 Coa4 Rhou Klf6 Mphosph6 Zfp655 Cwc22 Tirap Zfpm1 Lamc1 Tprn Rnd3 Col4a2 Srf Adnp Papolg Nup42 Pptc7
Zfp94 Pdgfa Vps37b Pim3 Adamts1 Ccdc86 Ppp1r15a Ints12 Katnbl1 Osgin1 Tmem11 Sertad3 Midn Mllt11 Atosb Flcn Zcchc14 Acsl3 Pdcd7 Cdc42ep3 Dbr1 Kcnk13 Gpr19 Nog Dhcr7
Zfp58 Pcgf1 Mcat Dlk1 Ep300 Zfp869 Brf2 Ythdf2 Dyrk3 Zfp592 Lpar6 Fam167a Tnfrsf12a Arf6 Vstm2b Zscan12 Aatk Zxdc Brix1 Pramel12 Rpp38 Rai14 Luzp1 Gspt2 Zfp574
Slx4 Chst3 Ncbp3 Nab2 Tgfbr1 Phlda1 Nuak1 Exosc4 Polr1g Notum Pelo Thumpd1 Zfp35 Idi1 Trib2 Tbp Fst Ifrd1 Rin1 Snrk Itga5 Pdk4 Pes1 Zbtb39 Spsb2
Atf3 Zfp764l1 Bahd1 Hk2 Ddx20 Tbc1d1 Kctd15 Eif1a Zfp691 Skil Chchd4 Orc5 Sox2 Map3k11 Sqle Dtx2 Pom121 Il11 Rassf1 Nmd3 Hps6 Phactr4 Josd1 Rnf8 Bdnf
Klf16 Iffo2 Igsf9 4930453N24Rik Vegfa Vma22 Gch1 Nlk Bcl2l1 Bcl6 Egr4 Ndufaf4 Zkscan14 Zfp3 Cdc25a Gadd45b Spsb1 Rnf4 Leng9 Yrdc Rusc2 Dusp1 Sec24b Ccdc85b Lpin1
Pias1 Gtpbp4 Zfp472 Tbc1d10a Net1 Hbegf Ntmt1 Zfp263 Tigd2 Fhdc1 Pias4 Ndel1 Bmal1 Rnf182 Cebpb Prmt6 Zfx Smn1 Id2 Nop58 Lzts2 Ch25h Ubox5 Hilpda Zfp672
Epc1 Arc Senp8 Scg2 Cish Rnf113a1 Mtnap1 Cttnbp2nl Kdm6b Rasa2 Hmgxb3 Nop56 Bud13 Fnip1 Trim47 Eepd1 Zkscan4 Notch1 Cdr2 Yju2b Fibcd1 Plekhf1 Ell Nxt1 Dusp6
Mapkapk3 Relb Nfkbia Tmem41b Zfp36 Hs3st3a1 Rabgef1 Fzd8 Fosl1 Dnajb1 Cyp51 Sh3bp2 Kat5 Adgra1 Socs3 Rbm48 Rbak Otx1 Errfi1 Kin Edn1 Rcl1 Hsd17b7 Nedd9 Map3k14
Zswim1 Sertad2 Pcgf5 Irs2 Wnt7a Polr1c Hbp1 Fbxo32 Herpud1 Dlx2 Zfp362 Vasn Zbtb24 Rmp24 Zfp710 Sox21 Eva1c Ankrd49 Dtwd1 Klf3 P2ry6 Zyx Gnl3 Zfp954 Syn2
Yod1 Lysmd4 Fastkd3 Ddx28 Fbxo34 Ubtd1 Sgk1 Nrbf2 Mterf1a Senp2 Hr Epc2 Tut1 Mcam Rhob Nrf1 Siah2 Cdt1

Gene list: Rock1 INHIBITION mouse GSE25829 sample 488
Study: GSE25829
